Compound: medrysone
Species: Homo sapiens
Database: DSigDB
Evidence: expression signature from Connectivity Map microarrays

Down in HL60 cells (759):
PSMD10, DLEU2, LRP8, TMED2, SEC23IP, ASAP1, ACTR1A, KIDINS220, SUMO3, SMARCA2, PEX3, DLEU1, TAF4, IPO7, PARG, WDR73, TIMCC, NFAT5, URGCP, PRPS1, NMD3, THADA, ANP32E, ACTR2, CCNL2,
TWNK, MGAT2, TCF4, ARMCX5, HDAC3, DLAT, HMGN4, PKP4, EIF4A1, CLCN7, NUDT4, UBXN4, EXOSC5, MAPK14, CPSF6, MARCHF5, NXT2, PTCD3, MFNG, BRAP, TTC27, DERA, TRAF6, NFATC1, SERPINB10,
CD302, ATXN7L3B, FANCL, WDR43, ZNF143, LOC440434, FARS2, NME7, ATP8B4, TEX10, CITED2, ASPM, TFEC, DNAJB6, HACD3, UGCG, EIF3A, NUP58, TTK, PPP2R1B, SATB2, RAB21, DCTD, OSBP, SREK1,
RBM48, SKAP2, BICD2, NEK4, RFK, FKBP1A, CASP2, ENDOG, MRPS17, ATG101, UBE2J1, SDF2L1, NME3, SSR1, SUCLA2, UBFD1, MYO10, PTGES3L, ARMC1, APP, ATMIN, TIMM8A, ATP6V1C1, KLHDC10, IDH3B,
NUCKS1, DND1, UBE2N, IDE, LARP4, GFPT1, DIDO1, RPS6KB2, NUP98, GMFB, SIVA1, ZNF518A, ETNK1, CDK2, CDR2, SEPHS1, MSH6, MKKS, CEP76, TRIM37, PLA2G4A, CHUK, PIGF, GCSH, ADPRM,
UBE3A, PTP4A1, NDC1, FAM20B, DCPH1, USP8, MBNL1, CCDC91, PBK, MLXIP, EIF5B, EXOSC4, DNAJA3, ATP6V1D, MED21, PWP2, ANAPC5, ARF3, ANKRD12, MEIS2, TLK2, UTP20, PMPCA, PELO, SMAP1,
SNORA67, XPNPEP1, CSK, YKT6, NLE1, HBS1L, SIDT2, SLC61A1, PSAT1, MED6, DNAJA2, CDYL, MRPL34, ITPR1, AGA, GJA9, MTRR, CAND1, FAM13B, DLGAP5, AMD1, COPS8, URB2, CEP135, PRP4K,
TMC6, GTF2E2, MORC2, UBE3B, NUDT21, UBE2G1, ECT2, MALT1, ERF, CDC27, GGA2, MIEF1, EGR1, CRCP, PPP3CA, HOMER3, CUTC, NIPSNAP1, PSME4, APEH, NT5C1B-RDH14, TOR1A, DDX10, STK38L, TNPO2,
SCAP, CYB5B, PRKAR1A, DXO, MCRS1, TMEM135, RANBP6, HMGCR, ZNF134, THG1L, BOP1, MAP3K7, DCTN5, PPP2CA, UBR5, EMC8, BIRC5, SYNGR2, TRMT13, OGFOD3, LEPROTL1, COPA, HMOX2, TMPO, STIP1,
SNHG17, PTGES3L-AARSD1, ZNF184, RFX5, QTRT1, NR2F2, URI1, UBE2G2, RNASEH2B, FCF1, SSX2IP, ALDH18A1, GJA9-MYCBP, ARL6IP5, PPID, LAPTM4B, UQCRC2, PSMA2, TFAM, HNMT, RIOK2, NUP62, LIN7C, PARVB, SLC25A46,
PA2G4, LY75-CD302, FUT7, CDK1, MRM2, TRIM14, RIOX2, ARL1, SNORD45A, FIRRM, YIPF5, SLC25A32, SLC35D1, EIF4E, MAPRE1, MIR1257, SNAP23, USP24, RIT1, DECR2, RAB22A, ISOC2, P2RX5-TAX1BP3, STX12, AGL,
RPL10, LOC101060389, TPD52, DAZAP2, BLMH, GATD3, PPFIA1, PAGR1, LOC100996792, TSFM, MSTO2P, UBE2B, TRIM27, SCAND1, DDX19A, CLASP2, C10orf88, KPNA1, PAPOLA, NFE2, SEC23A, PLEKHJ1, CBR1, AARSD1, SKIC8,
HIBCH, BMI1, CLTB, TMEM208, PTPN11, NAA38, ATR, SNORA5B, DNAJB1, BCAT1, NARS2, CHERP, SYNCRIP, SLC43A3, NOC4L, KPNA2, RSL1D1, EMC2, POLR3B, NPEPPS, TRMO, ITGA4, RRM1, RNF14, SYPL1,
OAZ2, SUPT4H1, MGST2, ITGAE, MAPK1IP1L, THAP1, UBXN8, DCPS, ENSA, RFC5, TIA1, EAPP, TFDP1, MIA3, FASTKD3, SRSF3, H2AZ2, STAT1, MON1B, POLRMT, ARPC4, TMEM50B, HS2ST1, PGRMC1, PIGK,
SACS, RCOR1, SCRIB, WDR77, COIL, PRKY, ANP32A, SLC5A3, SLC35F6, KLHL18, CCR2, HSPA1B, UTP14C, SRRD, LOC100505991, ZCCHC2, CA2, FH, ADAT1, EEF1E1, GLYR1, ATF7IP, NTAQ1, UBIAD1, CASD1,
MTX1, MEST, NAGK, TAF1A, FDX1, UTP14A, TM9SF1, VARS1, RBM12, MAT2A, RABGGTB, TTF2, FBXO28, RAE1, ATP6V1A, NADK, APRT, POLE2, SPDL1, ZBTB24, PON2, GMCL1, BAX, TMX4, RANGAP1,
ATP5MC1, PPIE, EMC1, OSBPL1A, MTPAP, ITPA, YTHDC2, PRDM13, RAB1A, UPF3A, RPL28, MSTO1, CTBP1, P2RY2, REXO4, RAP2A, TSN, COMMD3-BMI1, DDX18, MARCKSL1, COG5, RFC3, ZDHHC3, SLC39A8, PIAS4,
XPO7, AFG2B, HNRNPD, YTHDF3, CSTF2T, POT1, SOX4, PRMT3, PMVK, TRAM1, DUSP11, SLC25A4, BAG2, GAPVD1, TOGARAM1, FUS, SLC16A3, GGCX, SEPTIN11, ORC2, UTP25, DR1, MCAT, CD2BP2, SMARCA4,
DRG2, IP6K2, BUB1, RRN3P1, RB1CC1, SPECC1L, MYG1, POLR2K, NIPBL, PFAS, SLC39A6, TBC1D3F, TRHDE, ADH5, ARFGEF1, LSM5, TMEM33, KRIT1, ATXN10, RANGRF, LYPLA2, RANBP2, RNF40, FKBP4, VAMP3,
KIF20A, ANGEL2, SFSWAP, EPB41L2, EIF2AK3, ABHD17B, PPP1R10, ASCC1, FMR1, RCL1, RASGRP2, PRKX, NUDT4B, BCL2L2-PABPN1, POLR1C, RPP40, GDE1, ZNF200, TRRAP, FIS1, AGPS, METTL13, OBI1, NAA16, ALDH5A1,
MANEA, TSEN2, KPNB1, ZNF22, PNO1, CDCA8, HSPA14, SRSF1, EIF1AX, IQGAP1, EMC9, OGFOD1, DHX9, OPA1, PIGC, MRPS2, SLC25A11, CDC23, PFKM, GCDH, UBQLN2, SAXO6, ZBED4, CNPY2, G3BP2,
TMEM230, CNOT8, ANXA7, MTO1, ICAM2, SLC7A6, NRAS, SCAMP3, EBAG9, TBL2, CNOT6, STAG1, MCM4, COA3, MPHOSPH9, ARPP19, TRIM33, ZNF3, CLEC11A, PPIF, TMX1, SEPTIN6, QTRT2, MRPL42, PPIP5K2,
GCLM, BLVRA, NUP160, SDHC, DNPH1, COMMD10, USP10, TASOR, LIAS, SLC30A5, MYCBP, TMEM161A, TFCP2, HAUS3, KIF2A, CHORDC1, LDAH, AP1AR, MRPL4, PTGER4, RDH14, SOD2, EIF5A, MAGOH, PAK2,
ANXA4, KCNN2, TAF7, NOLC1, LGR4, ZBTB18, DELE1, NFYB, EDEM3, GTF3C3, ATP6V0E1, RAB7A, HAL, ITSN2, NUP42, MRPS28, IPO5, SPCS3, ABCF2, TBC1D3, WDR13, EZR, ENOSF1, COX7C, SKP2,
ABCC5, ERLIN1, IL6R, ADSS2, RSRP1, TRMT2B, CCNT2, SCLY, HNRNPC, TASOR2, TGOLN2, SNAPC4, CHD1, HMGCS1, TUBGCP4, PRPF39, UBE2L3, RBM25, GLUD2, LOC100129518, ZNF593, MAGOHB, RPAP3, PICALM, RRN3,
ALG6, CENPA, HSP90B1, MMACHC, TMEM168, VTI1B, SNORD10, API5, CALU, PEX19, FECH, CTH, INTS5, USP25, CREB1, CD46, LARS2, WT1, TRAPPC3, CSNK2A1, TOB1, C6orf62, ZEB1, MBTPS1, NRIP3,
RIOK3, GPATCH8, NCK1, SKIC3, EXOSC2, LAMP5, SNORA70, SNX2, MCM10, PEX11B, SNORD45C, ILF3, HCCS, MPHOSPH8, RRP15, AGO3, ELOC, PSENEN, CHD9, AZIN1, MTF2, DMAC2L, ZZZ3, CD48, HSPA4,
ATP2C1, SNORA48, DLEU2L, CCDC47, SPTSSA, NAPA, RRN3P2, GEMIN2, HMGN5, FASTKD4, SPTLC1, DDX3X, GAR1, ZC3H14, EDRF1, G3BP1, MAP2K3, EIF2S3, BID, PREPL, ARL4A, KIFC1, RPP14, EPRS1, FARSA,
MAP1LC3B, CEBPG, GART, TAF15, MAGT1, MAD2L1, FXR1, ARIH1, RASA1, GPR18, AGMAT, THAP9-AS1, CCNA2, ALG3, SLC29A1, TOMM70, PALM2AKAP2, SLF2, PAIP1, RPL37A, SRSF10, NASP, DNAJA1, LOC101060321, ANKRD17,
ATG5, SCD, POLR2C, YLPM1, WDR1, CIAPIN1, GRSF1, MRPS12, SNORD45B, PRELID3B, PABPN1, POLR2E, ELP5, HSPA1A, SMARCC1, APTX, CHEK1, TAX1BP3, TOR1AIP1, RNASEH1, REV1, NCBP3, UBE2D4, MIIP, MED27,
CCNB1, PSMD1, BCL10, FASTKD2, GEMIN4, PPP3R1, RRP8, KLHL20, DTNA

Up in HL60 cells (340):
TSSK2, TP53I11, PPP2R3A, CD226, LAMB1, PLK4, LRTM1, SLC12A8, CCRL2, PMP2, LILRB2, ALDOB, RAB2A, PHF3, HAPLN1, PBOV1, APOD, FRMD4B, ZNF334, MTERF1, ZNF385D, RPL27A, TLX2, MLLT10P1, PTGER3,
IL12B, CEP97, GABBR2, PRMT2, H3C1, XCL2, TCF7L2, ZNF440, GAGE2A, PLCE1, RPS10, POU3F3, ASAH1, HABP4, GAGE6, ADAMTS2, CEP112, FST, SKIL, TEF, NAG18, ITGB4, PMS2P5, RPS11, FOXA2,
ALDOAP2, CIRSR, TRO, ERG28, EGFR, LPAR3, NHERF2, LINC00328, EPHB1, ANKRD36BP2, GAGE8, AAK1, MAFB, NFIB, LILRB3, MBL1P, LINC01963, RPL38, NRG1, TSC22D3, CD28, DCLK2, H3C10, EPB41L4A, PAX8,
SPACA9, SMR3A, CEACAM7, IL2, PTN, LOC100507387, HIPK2, GBP1, GAGE2D, PRDM2, COL9A3, MX1, PPP1R2C, HTR7P1, ABCB1, SPTLC3, GBX2, SAMD9, RAB27B, PPT2-EGFL8, ZNF711, APOB, IL6ST, ZMYM6, GAGE2B,
FTH1, ENPEP, LILRA6, GAGE7, PRB4, PBRM1, GAGE5, SCAND2P, ARHGAP28, ADCY8, SLC6A8, PDE12, IFT74, NR2F1, H3C2, GAGE2C, HGFAC, SCT, APOC4-APOC2, CD1D, FAM153A, HSPA6, GAGE2E, PRB1, NOTCH4,
GRM8, BMPR1B, FYB1, FCGR2B, ESR1, COL14A1, SOX5P1, PIK3R4, ASCL1, GAGE12H, KCND3, CALML3, FAM153B, TAF13, MSMB, SIGLEC8, SGCA, SP100, ALDH6A1, PRB3, CTSB, SPSB1, HPR, GPNMB, OTOF,
LAMA3, SLC11A1, PKD2L2, GTF2A1, NSUN6, NCF1C, ATRNL1, IL1R2, GAGE12E, MAP1A, FLRT3, GAGE12J, FKBP5, POLR3G, OMD, TNP2, SSPN, MMP16, ZMYM5, CACNB4, APOC4, BCL2L1, ARHGEF10, C3AR1, PHF2,
SERINC2, MUC5B, PCNAP3, EMX1, TPM2, H3C11, RPL37A, FABP7, H3C4, BAZ1B, LEF1, KCNG1, MIR622, IL3, SMARCE1P2, PCP4, ZNF749, H3C7, AREG, XAGE1B, XCL1, HMGB1P17, CD6, PMS2P6, ANKRD40CL,
MAN2B2, LOC100996724, RBPMS, TBX6, NR2F2, TF, CPN2, CDH6, NRP2, MUC5AC, APOC2, MAB21L2, TRIM29, FGFR2, GAGE12I, PPP1R3A, ITGA1, GUCA2A, CSHL1, AASS, ABCB4, RBBP4P4, AKAP5, SIX3, EEA1,
CLDN3, PDE4DIP, MORC1, NACA2, CASS4, TNNT3, GAGE12C, RPGR, AKAP17A, LOC653513, KIF1C, LAMB4, MTMR7, PLOD1, GAGE1, KYNU, SPATA1, GAGE12F, TIGD6, PDE6C, FLOT1, TRPC7, PDX1, SIPA1L1, CXCL14,
BFSP1, TNP1, PPT2, PBX2, LILRA2, SPRR2B, SSX1, CR1, POLH, IL1RN, EPB42, PECAM1, RALGPS1, TOP6BL, XYLB, ABO, RIN3, LOC100996761, NF2, OLFM1, KHDRBS2, ZC3H7B, ANKRD6, ZNF155, SEMA6A,
GAD2, TEKT2, GAGE4, SPAG8, VSIG4, BDNF, MARCKS, MYH4, BRAP, RIMBP2, DNAJB12, DSC1, FGR, LOC441259, FLT3LG, DSPP, PPFIBP1, GRIA3, H3C6, VCAN, GAGE12D, RREB1, CALD1, IMPG1, DMP1,
H3C8, SLC6A1, UGT2B17, PDAP1, TFAP2A, SS18, SMURF1, SLC35E3, KCNJ8, LMF1, NR2E3, MAGI2, PMS2P1, H3C3, ONECUT2, HOXD13, CC2D1A, LAMA4, DCBLD2, ADAM28, ZNF415, MBL2, H3C12, GAGE12G, ZNF81,
PLXDC1, UTP14A, FHL1, KDSR, EGFL8, AZGP1, PER1, NRG2, GAGE3, DLC1, FCAR, NEUROG2, LCOR, ABCC8, SCGB2A1

Down in PC3 cells (2):
CYP1B1, LINC00273

Up in PC3 cells (4):
SSX1, DUSP1, PER1, PTGER3
